Nfatc1 Sumoylation Autoimmunity Alloreactivity GSE148087 1
Mus musculus, Enrichr library RNAseq Automatic GEO Signatures Mouse

Study: GSE148087
Set type: genes differentially expressed between conditions of a GEO RNA-seq study

Up-regulated or higher (250):
1110032F04Rik, 2210408I21Rik, 2310033P09Rik, 9930111J21Rik2, Acot2, Acsf3, Actn1, Adam12, Adgrl1, Afg2a, Agbl3, AI606181, Amd-ps3, Angptl2, Ankrd10, Aoc2, Apobr, Arid1a, Atl2, Atp1a1, AU019823, Baz1b, BC030336, Bola2, Bora,
Brd3, Brme1, Casc3, Ccdc69, Ccdc9, Cd34, Cdc20, Cdca5, Cdk2ap1rt, Cdr2l, Cfap77, Cln3, Clp1, Cnnm3, Cnot10, Cspp1, Ctdp1, Ctnnbl1, Dcun1d4, Dek, Dffb, Dhrs13, Diaph2, Dnah17, Dnah7a,
Dnajc7, Dph1, Dqx1, Dscc1, Dtnbp1, Dtwd2, Edc4, Eefsec, Efcab7, Eif2ak2, Eif6, Elk4, Elp4, Ercc6l, Erdr1x, Esco2, Espl1, Fanca, Far2, Fbrsl1, Fbxo17, Fdxacb1, Fosb, Gemin2, Gm11960,
Gm12091, Gm13341, Gm13408, Gm14117, Gm14150, Gm14388, Gm14735, Gm15542, Gm17641, Gm20784, Gm20900, Gm21378, Gm2541, GM26602, GM28038, Gm28042, Gm2810, Gm28362, GM28555, Gm29609, Gm2a, Gm44578, Gm45208, Gm4540, Gm5575,
Gm5620, Gm7332, Gm7666, Gm9013, Gm9797, Gm9800, Gpr34, Gps2, Gtf2b, Gtse1, H3f3b, Hcfc1, Hdgfl2, Hdc, Hint1, Hlx, Hnrnpdl, Hsph1, Htatsf1, Ifi47, Ift54, Inpp5f, Isyna1, Itfg2, Itga2b,
Jade2, Kif1b, Klhl8, L3mbtl2, Lxn, Mad1l1, Maip1, Map10, Map1s, Mcm8, Meaf6, Megf9, Mgme1, Mid1, Mpv17, Mrgpre, Mrm2, Mrpl21, Mrpl37, Mrps31, Mrtfb, Msh6, mt-Cytb, mt-Nd2, mt-Nd4,
mt-Nd5, mt-Nd6, Naa20, Ndufa5, Nfatc2ip, Nrf1, Nle1, Pagr1a, Pde5a, Pgk1-rs7, Plcb4, Pold1, Polr1g, Polr3h, Pop7, Ppic, Ppp1r36dn, Prkag1, Prkca, Rbm14, Rbm15, Rbm38, RP23-296K6.1, Rpl23a-ps3, Rpl31-ps17,
Rpl5-ps1, Rpl9-ps6, Rprd1b, Rps19bp1, Rps6-ps3, Rpsa-ps11, Safb2, Sars2, Sart3, Sclt1, Sco2, Sdhaf4, Spic, Setbp1, Sfswap, Sfxn5, Sike1, Ska1, Skp1, Slamf6, Slc14a1, Slc20a2, Slc25a25, Slc30a1, Slc36a4,
Slc60a1, Smc4, Smg5, Smpd4, Snapc4, Spc24, Spen, Srsf4, Sugp2, Taf1c, Taf3, Tceanc2, Tgtp1, Tm4sf5, Tnfrsf26, Tnrc6a, Tpm1, Trav9n-4, Triap1, Tspan32, Tsr2, Tti1, Ttll3, Ttyh3, Tyw3,
Tyw5, Ube2e3, Unk, Usp48, Utp15, Wdr24, Wdr46, Wdr5b, Wdr62, Wdr73, Wdr74, Wdr82, Xab2, Ybey, Zbtb10, Zbtb33, Zbtb40, Zbtb45, Zc3h8, Zfand2a, Zfp111, Zfp644, Zfp696, Zfp966, Znrd2

Down-regulated or lower (250):
3830403N18Rik, 5730507C01Rik, 9430038I01Rik, Abi2, Ablim2, AC245272.1, Acadl, Adora2b, Ago4, Aifm2, Akr1c13, Aldh1l2, Anxa2, Arhgap23, Arl3, Arsa, Dok1, Asns, Atf5, Atf6, Atg2b, B4galt7, Bbof1, BC031181, Bcl2,
Bcl2l2, Bet1, Bivm, Bloc1s1, Bloc1s3, Bmf, Bpifa2, Brox, Ccdc102a, Cd247, Cd248, Cd24a, Cd8a, Cd93, Cdc50a, Cebpg, Chsy1, Cln5, Commd10, Cox7c-ps1, Csrp2, Cstdc4, Cth, Ctla2a, Ctla2b,
Ctla4, Ctsa, Cuta, Cyp11a1, Cyp4f13, Cysltr2, Dctn3, Dctn5, Dgkg, Dhcr7, Dkkl1, Dnajc1, Dusp3, Dynlt3, Ebf1, Efemp2, Entpd1, Eola1, Epb41l5, Ermn, Ern1, Fbxl4, Fer1l5, Fgl2, Flywch2,
Fuom, Gab2, Galc, Gale, Galnt12, Garin3, Garnl3, Gdpd1, Gfra1, Ghitm, Gje1, Glt8d1, Gm10284, Gm10290, Gm11824, Gm12174, Gm12182, Gm12397, Gm14292, Gm14295, Gm15387, Gm20517, Gm21985, Gm26920, Gm28530,
GM42742, GM43738, Gm4767, Gm5075, Gm5187, Gm5787, Gm6055, Gm6158, Gm6745, Gm8172, Gm8399, Gm8565, Gm8623, Gm9027, Gnpda2, Gpatch11, Gpr141, Gpt2, Gskip, Gstp2, Gzf1, H2ac19, Hdhd2, Heatr5b, Hsd17b7,
Htatip2, Hunk, Ifitm1, Ifitm2, Ift43, Il7r, Insl6, Irf7, Kcnk6, Kctd21, Ldaf1, Litaf, Lmbrd2, Ltb4r1, Ly6g, Map1b, Mbd5, Mettl21a, Msl3l2, Myadm, Mycn, Myrf, Naa30, Nadsyn1, Ndufa1,
Nfe2l1, Nmb, Nol3, Nt5dc2, Odad4, Ogfod3, Olfm1, Pard6a, Pck2, Pet100, Pik3ap1, Pla2g4b, Plekhm3, Plscr1, Praf2, Psat1, Psenen, Ptges3l, Ptpn13, Pycr1, Rabif, Raph1, Reep6, Rgs19, Rhbdd1,
Rhoq, Rilpl1, Rnf13, Rnf41, RP24-447D19.3, Rpl17-ps10, Rpl17-ps5, Rpl9-ps7, Rps10-ps2, Rps4l, Rpsa-ps1, Sars1, Scamp1, Sgtb, Sh3yl1, Siae, Siah2, Skap2, Nat2, Slc3a2, Slc6a9, Slc7a3, Smim24, Smim3, Smo,
Snx22, Sos2, Sox5, Sp110-ps1, Sp140l2, Spats2, Spire1, Stc2, Stk32c, Tax1bp3, Themis, Tmem163, Tmem254, Tmem256, Tmem35b, Tmem45a, Tmem51, Tmsb10b, Tmt1a, Tnfrsf18, Tnfrsf21, Tnfsf9, Trav10d, Trav6-3, Trav7d-3,
Trav9d-4, Trib3, Tspan3, Ttc41, Ttll5, Txndc12, Uimc1, Uqcrq, Vim, Wdr38, Xlr3a, Yif1a, Zfp322a, Zfp553, Zfp583, Zfp629, Zfp683, Zfp691, Zfp7, Zfp729a, Zfp780b, Zfp790, Zfp882, Zfp938, Zfp968
